AZD-7648_SW48
Homo sapiens, Harmonizome dataset Tahoe Therapeutics Tahoe 100M Perturbation Atlas

AZD-7648 perturbation in SW48 cell line (Tahoe Therapeutics)

Set type: drug perturbation
Association: gene-drug perturbation associations by differential expression of gene following drug perturbation
Measurement: gene expression by RNA-seq

Increased expression (100):
- HSP90AA1 (heat shock protein 90 alpha family class A member 1)
- EGFR (epidermal growth factor receptor)
- HSPA8 (heat shock protein family A (Hsp70) member 8)
- ACTG1 (actin gamma 1)
- ITGA2 (integrin subunit alpha 2)
- ATXN1 (ataxin 1)
- HMGA2 (high mobility group AT-hook 2)
- RPS6 (ribosomal protein S6)
- RPS3 (ribosomal protein S3)
- HNRNPA2B1 (heterogeneous nuclear ribonucleoprotein A2/B1)
- EGR1 (early growth response 1)
- LAMA4 (laminin subunit alpha 4)
- SEPTIN9 (septin 9)
- RPS8 (ribosomal protein S8)
- SGMS2 (sphingomyelin synthase 2)
- RPS12 (ribosomal protein S12)
- SMAD3 (SMAD family member 3)
- RCOR1 (REST corepressor 1)
- NCEH1 (neutral cholesterol ester hydrolase 1)
- LOC102724023 (glutamine amidotransferase class 1 domain containing 3B)
- SGPP2 (sphingosine-1-phosphate phosphatase 2)
- ZSWIM6 (zinc finger SWIM-type containing 6)
- CLIP2 (CAP-Gly domain containing linker protein 2)
- ABR (ABR activator of RhoGEF and GTPase)
- AHNAK (AHNAK nucleoprotein)
- HIVEP2 (HIVEP zinc finger 2)
- DCBLD2 (discoidin, CUB and LCCL domain containing 2)
- APLP2 (amyloid beta precursor like protein 2)
- ZFP36L1 (ZFP36 like 1 zinc finger CCCH-type)
- EXT1 (exostosin glycosyltransferase 1)
- CTSB (cathepsin B)
- RPS17 (ribosomal protein S17)
- FOS (Fos proto-oncogene, AP-1 transcription factor subunit)
- SRRM2 (serine/arginine repetitive matrix 2)
- NPM1 (nucleophosmin 1)
- RPL26 (ribosomal protein L26)
- EFNB2 (ephrin B2)
- RPS2 (ribosomal protein S2)
- NUP50 (nucleoporin 50)
- MYH9 (myosin heavy chain 9)
- POTEF (POTE ankyrin domain family member F)
- SYNE2 (spectrin repeat containing nuclear envelope protein 2)
- ASPH (aspartate beta-hydroxylase)
- ZHX2 (zinc fingers and homeoboxes 2)
- MACF1 (microtubule actin crosslinking factor 1)
- HOMER1 (homer scaffold protein 1)
- NTSR1 (neurotensin receptor 1)
- RPS29 (ribosomal protein S29)
- EIF3A (eukaryotic translation initiation factor 3 subunit A)
- PPP3CA (protein phosphatase 3 catalytic subunit alpha)
- CPOX (coproporphyrinogen oxidase)
- EEF1A1 (eukaryotic translation elongation factor 1 alpha 1)
- CREB5 (cAMP responsive element binding protein 5)
- DUSP4 (dual specificity phosphatase 4)
- ITGB1 (integrin subunit beta 1)
- RPL36 (ribosomal protein L36)
- MAN1A1 (mannosidase alpha class 1A member 1)
- FHL2 (four and a half LIM domains 2)
- BRD2 (bromodomain containing 2)
- DOCK5 (dedicator of cytokinesis 5)
- CMIP (c-Maf inducing protein)
- RABGEF1 (RAB guanine nucleotide exchange factor 1)
- GNG4 (G protein subunit gamma 4)
- RPL37A (ribosomal protein L37a)
- SPTAN1 (spectrin alpha, non-erythrocytic 1)
- PITPNC1 (phosphatidylinositol transfer protein cytoplasmic 1)
- NFKB1 (nuclear factor kappa B subunit 1)
- SNX9 (sorting nexin 9)
- DSCAM (DS cell adhesion molecule)
- FAT1 (FAT atypical cadherin 1)
- RPL4 (ribosomal protein L4)
- ALCAM (activated leukocyte cell adhesion molecule)
- EIF4G2 (eukaryotic translation initiation factor 4 gamma 2)
- RRM2 (ribonucleotide reductase regulatory subunit M2)
- KLF6 (KLF transcription factor 6)
- IGSF9B (immunoglobulin superfamily member 9B)
- CALM1 (calmodulin 1)
- RACK1 (receptor for activated C kinase 1)
- PPP1R15A (protein phosphatase 1 regulatory subunit 15A)
- GATAD2A (GATA zinc finger domain containing 2A)
- KTN1 (kinectin 1)
- TAPBP (TAP binding protein)
- DOCK1 (dedicator of cytokinesis 1)
- MPP2 (MAGUK p55 scaffold protein 2)
- BIRC3 (baculoviral IAP repeat containing 3)
- SOX9 (SRY-box transcription factor 9)
- GBE1 (1,4-alpha-glucan branching enzyme 1)
- SFTPA2 (surfactant protein A2)
- H1-2 (H1.2 linker histone, cluster member)
- HDAC4 (histone deacetylase 4)
- REL (REL proto-oncogene, NF-kB subunit)
- SLCO1B3-SLCO1B7 (SLCO1B3-SLCO1B7 readthrough)
- IER2 (immediate early response 2)
- EMP1 (epithelial membrane protein 1)
- LAMC2 (laminin subunit gamma 2)
- NAB1 (NGFI-A binding protein 1)
- KSR2 (kinase suppressor of ras 2)
- SIPA1L1 (signal induced proliferation associated 1 like 1)
- HERC4 (HECT and RLD domain containing E3 ubiquitin protein ligase 4)
- HNRNPU (heterogeneous nuclear ribonucleoprotein U)

Decreased expression (100):
CD55, CD36, HSPA5, GPRC5A, SERPINB1, FERMT1, OXR1, PHLDA1, PABPC1, PPFIBP1, SERINC5, MARK3, HDAC2, RUNX2, COG5, PPP2R2A, ANXA1, FRAS1, NEK7, TAF1D, GARS1, PTMA, OSBPL3, TXNRD1, RPS24,
P4HA1, USP3, MGAT5, TOP1, TBL1XR1, ERO1A, HILPDA, RNF145, HSP90B1, WAC, LMO7, RBPJ, ZNF292, PERP, STRN3, PUM2, TNFRSF10B, GDF15, RNF43, AOPEP, CMSS1, NEMF, ZMYM2, GOLGA4, PALS2,
KLF3, ITPRID2, PTPN12, PTBP2, BRWD1, RBM25, PDLIM5, ASNS, EEF2, MTHFD1L, RFX7, PARD3, FAM3C, KDM6A, BIRC6, PAN3, CTDSPL, ESYT2, HSPD1, SLMAP, GNAT3, TMSB10, MDM2, SLC25A36, ANKRD28,
LRPPRC, RREB1, MAP4K5, PPP2R5E, GPHN, LMAN1, NFIA, EREG, RAD51B, ANAPC5, PNISR, GAPDH, EPS8, MARCHF6, UBE2D3, RAB6A, TXNIP, RBM39, SREK1, SBF2, NUP58, SLC7A11, NPEPPS, PKM, HMGA1
